Organism: Homo sapiens
Source: Enrichr library LINCS L1000 Chem Pert
Set type: genes differentially expressed after treatment with a drug or compound
Resource: https://clue.io/

Up-regulated or higher (67):
- PRPF40A (pre-mRNA processing factor 40A)
- FZD2 (frizzled class receptor 2)
- RREB1 (ras responsive element binding protein 1)
- SEC61A2 (SEC61 translocon subunit alpha 2)
- LRBA (LPS responsive beige-like anchor protein)
- SOX11 (SRY-box transcription factor 11)
- ZNF10 (zinc finger protein 10)
- MEAK7 (MTOR associated protein MEAK7)
- ABCA5 (ATP binding cassette subfamily A member 5)
- ATP2B2 (ATPase plasma membrane Ca2+ transporting 2)
- CPNE3 (copine 3)
- NPEPL1 (aminopeptidase like 1)
- MVB12B (multivesicular body subunit 12B)
- ZKSCAN5 (zinc finger with KRAB and SCAN domains 5)
- PPP1R14B (protein phosphatase 1 regulatory inhibitor subunit 14B)
- CMPK1 (cytidine/uridine monophosphate kinase 1)
- OPLAH (5-oxoprolinase, ATP-hydrolysing)
- NR3C1 (nuclear receptor subfamily 3 group C member 1)
- ARPC2 (actin related protein 2/3 complex subunit 2)
- HSPG2 (heparan sulfate proteoglycan 2)
- IFNA2 (interferon alpha 2)
- GLRX (glutaredoxin)
- KLHL35 (kelch like family member 35)
- PLXND1 (plexin D1)
- RFPL2 (ret finger protein like 2)
- SNTB2 (syntrophin beta 2)
- NR0B1 (nuclear receptor subfamily 0 group B member 1)
- ARID4A (AT-rich interaction domain 4A)
- CAST (calpastatin)
- LOC100508797
- RPA1 (replication protein A1)
- AGTR1 (angiotensin II receptor type 1)
- C6orf62 (chromosome 6 open reading frame 62)
- SPPL2B (signal peptide peptidase like 2B)
- CHML (CHM like Rab escort protein)
- LEF1 (lymphoid enhancer binding factor 1)
- SLC22A1 (solute carrier family 22 member 1)
- RPL18 (ribosomal protein L18)
- CMAS (cytidine monophosphate N-acetylneuraminic acid synthetase)
- KCND3 (potassium voltage-gated channel subfamily D member 3)
- REEP4 (receptor accessory protein 4)
- EDA2R (ectodysplasin A2 receptor)
- SLC29A1 (solute carrier family 29 member 1 (Augustine blood group))
- PLSCR2 (phospholipid scramblase 2)
- ITCH (itchy E3 ubiquitin protein ligase)
- SYNRG (synergin gamma)
- EID1 (EP300 interacting inhibitor of differentiation 1)
- GPER1 (G protein-coupled estrogen receptor 1)
- ITSN1 (intersectin 1)
- HSPA13 (heat shock protein family A (Hsp70) member 13)
- CEBPZ (CCAAT enhancer binding protein zeta)
- IL16 (interleukin 16)
- KRT5 (keratin 5)
- IER3 (immediate early response 3)
- ABCA6 (ATP binding cassette subfamily A member 6)
- OR2W1 (olfactory receptor family 2 subfamily W member 1)
- LAX1 (lymphocyte transmembrane adaptor 1)
- CCNC (cyclin C)
- DUSP7 (dual specificity phosphatase 7)
- ITGB4 (integrin subunit beta 4)
- ABHD2 (abhydrolase domain containing 2, acylglycerol lipase)
- PKLR (pyruvate kinase L/R)
- PLXNA1 (plexin A1)
- MMP2 (matrix metallopeptidase 2)
- CCL5 (C-C motif chemokine ligand 5)
- NR0B2 (nuclear receptor subfamily 0 group B member 2)
- RPL31 (ribosomal protein L31)

Down-regulated or lower (52):
- ADAMTS2 (ADAM metallopeptidase with thrombospondin type 1 motif 2)
- ADAR (adenosine deaminase RNA specific)
- AK2 (adenylate kinase 2)
- ARHGAP19 (Rho GTPase activating protein 19)
- ARHGEF18 (Rho/Rac guanine nucleotide exchange factor 18)
- ATXN7L1 (ataxin 7 like 1)
- BCR (BCR activator of RhoGEF and GTPase)
- BMP15 (bone morphogenetic protein 15)
- C1orf54 (chromosome 1 open reading frame 54)
- CCDC92 (coiled-coil domain containing 92)
- CDC14A (cell division cycle 14A)
- CEP83 (centrosomal protein 83)
- CHEK1 (checkpoint kinase 1)
- CLDN7 (claudin 7)
- COCH (cochlin)
- CPS1 (carbamoyl-phosphate synthase 1)
- CPS1-IT1 (CPS1 intronic transcript 1)
- CSNK1A1 (casein kinase 1 alpha 1)
- CSNK2A1 (casein kinase 2 alpha 1)
- DDX49 (DEAD-box helicase 49)
- DNAJC6 (DnaJ heat shock protein family (Hsp40) member C6)
- DR1 (down-regulator of transcription 1)
- EDEM2 (ER degradation enhancing alpha-mannosidase like protein 2)
- EHBP1 (EH domain binding protein 1)
- ERBIN (erbb2 interacting protein)
- FBLN1 (fibulin 1)
- FRZB (frizzled related protein)
- GOLGA1 (golgin A1)
- GRIN1 (glutamate ionotropic receptor NMDA type subunit 1)
- HTR3A (5-hydroxytryptamine receptor 3A)
- LILRB3 (leukocyte immunoglobulin like receptor B3)
- MTCL1 (microtubule crosslinking factor 1)
- POLR1HASP (POLR1H antisense, pseudogene)
- PRKCD (protein kinase C delta)
- RB1 (RB transcriptional corepressor 1)
- RPP38 (ribonuclease P/MRP subunit p38)
- ST8SIA3 (ST8 alpha-N-acetyl-neuraminide alpha-2,8-sialyltransferase 3)
- TSPAN4 (tetraspanin 4)
- URI1 (URI1 prefoldin like chaperone)
- ZNF132 (zinc finger protein 132)
- ZNF839 (zinc finger protein 839)
- ZNF84 (zinc finger protein 84)
- ZNF93 (zinc finger protein 93)
- ZNHIT1 (zinc finger HIT-type containing 1)
- ZNRF4 (zinc and ring finger 4)
- ZP2 (zona pellucida glycoprotein 2)
- ZPBP (zona pellucida binding protein)
- ZRSR2 (zinc finger CCCH-type, RNA binding motif and serine/arginine rich 2)
- ZSCAN12 (zinc finger and SCAN domain containing 12)
- ZSCAN16 (zinc finger and SCAN domain containing 16)
- ZYX (zyxin)
- ZZEF1 (zinc finger ZZ-type and EF-hand domain containing 1)

Set: CPC009 HA1E 6H-BRD-K96147838-10.0
